# C-Terminally Truncated Extensive Asymptomatic GSE130604 1

Organism: Mus musculus
Source: Enrichr library RNAseq Automatic GEO Signatures Mouse
Set type: genes differentially expressed between conditions of a GEO RNA-seq study

Up-regulated or higher (250):
Kif19a, Nbl1, Tprn, Rpsa-ps10, Fam135a, Pcolce, Clca3a1, Endov, Sestd1, Slc6a8, Vwf, Strip2, Obscn, Gstp2, Gm9797, Tfrc, Prkcd, Rimkla, Per2, Herc1, Mt2, Fstl1, Pira2, Cpne1, Cyp2d22,
Hapln1, Tspan2, Slc22a8, Dync1i1, Tubb2b, Slc25a16, 2410002F23Rik, Mgp, Lama4, Col14a1, Cemip, Gm14410, Slc7a5, Tmod1, Ptprb, Rnf31, Sptbn5, Plekha4, Mfap5, Gm14391, Clcn2, Plekho2, Nrap, Tns2, Podn,
Vtn, Clec2d, Col16a1, Gak, Sema3g, Lgi3, Lamb1, Mpz, Eif3d, Gm10600, Dock9, Matn2, Timp3, Smim45, Plcg1, Col18a1, Cadm3, Fcgrt, Slc13a3, Xntrpc, Rarg, Ncmap, Ahnak, Vgf, Nr1d2,
Drp2, Capg, Cers4, Ppan, Cd163, Ints1, Ppp1r12c, Lmna, Adgrg6, Prpf19, Crispld2, Polr3e, Paqr5, Sema5a, Ltbp3, Fkbp5, Lfng, Igfbp2, Bcam, Ucp3, Armcx2, Cav1, Spp1, Slc5a7, Sema4b,
Kndc1, Ifitm1, Ctnna2, Klhdc9, Ccn2, Eef2k, Ctnnal1, Tex264, Arhgap19, Lypd6b, Hif3a, Mtor, Gstp1, Syne2, Myl12b, Zfp365, Gstt2, Abcb1a, Gm4724, Hlf, Tsc22d3, Vgll3, Pllp, Itpk1, Rasal1,
Abcc8, Gbp9, Ipo4, Angptl2, Tns1, Lamc1, Sod3, Vcan, Ciart, Slc16a12, Gale, Apcdd1, Mt1, Prx, Gm14401, Gas6, Itm2a, Eogt, Stab1, Scn7a, Nt5dc3, Fmo2, Hnrnpdl, GM13225, Per3,
Tom1, Hjurp, Adgrf5, Mthfd1l, Gstz1, Itpr3, Hmgb3, Net1, Calca, Galnt15, Bhlhe40, Tagln, Eprs1, Dcn, H2-K1, Atp10a, Xdh, Tnxb, Ltbp4, Zkscan2, Mog, Gm2163, Clec14a, Pdgfrb, Epha8,
Prkab2, Gper1, Edn3, Chpf2, Gm10167, Mertk, Myh11, Pmp22, Tuba1a, Frrs1l, Angptl1, Tgfbi, Nell2, Lgals1, Steap3, Tmem18, Hspg2, Nars1, Adi1, Flt3, Cbr2, Tef, Cavin1, Hdac1-ps, Cirbp,
F2rl2, Tmem86a, Cpt1a, Lyve1, Cltc, Por, Slco1a4, Gm5859, Rbm3, Dbp, Thy1, Atl1, Plekhd1, Hmgb1, Zbtb16, Adh1, Ajuba, Prph, Lama1, Zbtb22, Egfl8, Ramp2, Fmo1, Ogn, Ehd4,
Glis2, Arhgap31, Per1, Cldn19, Alg6, Dffa, Ankrd35, Dnah8, Filip1, BC037034, Heg1, Smyd1, Rarres1, Gas2l3, Sult1a1, Uaca, Sf3b1, Uck2, Abca8a, Gm4631, Rbm25, Adgra2, Pcdha6, Lamc3, Tgfbr3

Down-regulated or lower (250):
2310022B05Rik, 2610005L07Rik, 2700099C18Rik, 4930522L14Rik, A2m, Abcg1, Abhd12b, Acacb, Acvr1c, Acyp2, Adam10, Adcy8, Ahnak2, Aif1l, Ak4, Ak7, Akr1e1, Amer2, Anln, Dao, Apoc1, Aqp4, Arhgap8, Asrgl1, Bbox1,
Bmal1, Bmpr1b, Bola2, C130074G19Rik, C3, Calr, Capn3, Capsl, Capza1, Ccdc146, Ccdc190, Cdk5rap2, Cdyl, Cfap144, Cfap206, Chdh, Chn2, Chordc1, Chst10, Cidea, Cldn34c1, Cldn5, Clock, Cpox, Creld2,
Cryab, Ctss, Cyp2j12, Dbi, Dbndd2, Ddit4l, Dennd1b, Dmp1, Dnah12, Dnah5, Dnai1, Dnaja1, Dnaja4, Dnajb11, Dnajb2, Drc11, Drc7, Dtna, Dtx4, Dynll1, Eif1b, Epha5, Eps8, Ermn, Etv5,
Fabp7, Fam181b, Fam204a, Fam216b, Fgfr2, Frem2, Frmd8, Fth1, Gab1, Gja1, Gkap1, GM10038, GM10040, Gm14667, Gm1604a, Gm18588, Gm21092, Gm21992, Gm266, Gm28438, Gm28539, Gm42715, Gm5436, Gm6728, GM9864,
Gng11, Gpr179, Grb14, H4c9, Hdac1, Hexa, Hexb, Hexim1, Hnrnpc, Hnrnpm, Hoxd4, Hoxd8, Hsp90b1, Hspa2, Hspa5, Id2, Igsf21, Inafm1, Insc, Irf2bp2, Itih3, Itih6, Kank1, Kcnk13, Kcnt2,
Kctd4, Khdrbs3, Klf13, Kpna2, Liat1, Lpar1, Lrrc1, Fez1, Manf, Map3k19, Map4k4, Marf1, Mkks, Mlc1, Mmp14, Mns1, Mrfap1, Mrpl15, Mtmr10, Myo10, Nab1, Naga, Ncoa5, Ndst3, Nfil3,
Npas2, Ntsr2, Nudt3, Olig2, Pagr1a, Papss2, Pax6, Pdia4, Pdia6, Phf21a, Phkg1, Phtf1, Pierce1, Pms1, Ppp1r13b, Ppp1r36, Ppp2r5a, Prr15, Prr18, Psd2, Ptp4a1, Rab11fip4, Rab21, Raph1, Rasa2,
Rasgrp3, Rasl10b, Rb1, Rbm4, Rflnb, Rftn2, Rmnd5a, Rnf144a, Rorb, RP23-74O12.8, RP24-160I20.1, RP24-545I11.1, Rps21, Rps7, Rpsa, S1pr1, Sall1, Sash1, Saxo4, Scd1, Scd3, Schip1, Sdf2l1, Sdf4, Selplg,
Serac1, Sergef, Serpinb1a, Sfpq, Sfxn5, Slain1, Slc25a27, Slc5a3, Sox2, Sparc, Spart, Spcs2, Spef2, Spred2, Srbd1, Stag1, Synj2bp, Tasp1, Thra, Timm8a1, Tlr3, Tmcc2, Tmcc3, Tmed5, Tmem181c-ps,
Tmem229a, Tmem63a, Trim9, Trp53inp2, Trp63, Trps1, Tspan9, Ttyh1, Tulp4, Tyro3, Ube2h, Usp31, Utp14b, Vstm4, Wdr83os, Wnt7a, Wwc1, Wwtr1, Xbp1, Zcchc24, Zfp605, Zfp706, Zfp933, Zfp982, Znf41-ps

Study: GSE130604
